Organism: Homo sapiens
Source: Enrichr library LINCS L1000 Chem Pert
Set type: genes differentially expressed after treatment with a drug or compound
Resource: https://clue.io/

Up-regulated or higher (129):
- HEMK1 (HemK methyltransferase 1, mitochondrial release factors N(5)-glutamine)
- IL16 (interleukin 16)
- CPD (carboxypeptidase D)
- ERG (ETS transcription factor ERG)
- NAP1L1 (nucleosome assembly protein 1 like 1)
- FBXL12 (F-box and leucine rich repeat protein 12)
- HDC (histidine decarboxylase)
- CNOT8 (CCR4-NOT transcription complex subunit 8)
- NR0B1 (nuclear receptor subfamily 0 group B member 1)
- CACNG5 (calcium voltage-gated channel auxiliary subunit gamma 5)
- ABR (ABR activator of RhoGEF and GTPase)
- THAP11 (THAP domain containing 11)
- EPN2 (epsin 2)
- DDX28 (DEAD-box helicase 28)
- JUN (Jun proto-oncogene, AP-1 transcription factor subunit)
- HLTF (helicase like transcription factor)
- DICER1 (dicer 1, ribonuclease III)
- LST1 (leukocyte specific transcript 1)
- IFI44L (interferon induced protein 44 like)
- PRKX (protein kinase cAMP-dependent X-linked catalytic subunit)
- HSD17B11 (hydroxysteroid 17-beta dehydrogenase 11)
- AK2 (adenylate kinase 2)
- HNF4G (hepatocyte nuclear factor 4 gamma)
- CCDC59 (coiled-coil domain containing 59)
- IFNA2 (interferon alpha 2)
- ASB4 (ankyrin repeat and SOCS box containing 4)
- VWA7 (von Willebrand factor A domain containing 7)
- PTPN22 (protein tyrosine phosphatase non-receptor type 22)
- ADRA1A (adrenoceptor alpha 1A)
- SIRT3 (sirtuin 3)
- PRCP (prolylcarboxypeptidase)
- ALDH1A3 (aldehyde dehydrogenase 1 family member A3)
- RAD50 (RAD50 double strand break repair protein)
- APOE (apolipoprotein E)
- FAH (fumarylacetoacetate hydrolase)
- HSP90B1 (heat shock protein 90 beta family member 1)
- ASRGL1 (asparaginase and isoaspartyl peptidase 1)
- HLF (HLF transcription factor, PAR bZIP family member)
- DCUN1D4 (defective in cullin neddylation 1 domain containing 4)
- RITA1 (RBPJ interacting and tubulin associated 1)
- C2CD5 (C2 calcium dependent domain containing 5)
- HSPH1 (heat shock protein family H (Hsp110) member 1)
- DSG2 (desmoglein 2)
- ITGB3 (integrin subunit beta 3)
- CCL25 (C-C motif chemokine ligand 25)
- COPZ2 (coat protein complex I subunit zeta 2)
- LAP3 (leucine aminopeptidase 3)
- HAVCR1 (hepatitis A virus cellular receptor 1)
- ENTREP3 (endosomal transmembrane epsin interactor 3)
- CCND2 (cyclin D2)
- RPA2 (replication protein A2)
- HTR3A (5-hydroxytryptamine receptor 3A)
- JPT2 (Jupiter microtubule associated homolog 2)
- ANP32A (acidic nuclear phosphoprotein 32 family member A)
- EPOR (erythropoietin receptor)
- BRD3OS (BRD3 opposite strand)
- ARHGAP12 (Rho GTPase activating protein 12)
- AASS (aminoadipate-semialdehyde synthase)
- NREP (neuronal regeneration related protein)
- POLD4 (DNA polymerase delta 4, accessory subunit)
- C11orf71 (chromosome 11 open reading frame 71)
- ARHGEF3 (Rho guanine nucleotide exchange factor 3)
- C5 (complement C5)
- CNOT3 (CCR4-NOT transcription complex subunit 3)
- ITGA2B (integrin subunit alpha 2b)
- PTK2B (protein tyrosine kinase 2 beta)
- NR0B2 (nuclear receptor subfamily 0 group B member 2)
- HEBP1 (heme binding protein 1)
- OR10H2 (olfactory receptor family 10 subfamily H member 2)
- BAP1 (BRCA1 associated deubiquitinase 1)
- GRIK1 (glutamate ionotropic receptor kainate type subunit 1)
- ACTB (actin beta)
- FOXC2 (forkhead box C2)
- AKAP8L (A-kinase anchoring protein 8 like)
- CDH3 (cadherin 3)
- LIMCH1 (LIM and calponin homology domains 1)
- UTP25 (UTP25 small subunit processome component)
- BSPRY (B-box and SPRY domain containing)
- CBLL1 (Cbl proto-oncogene like 1)
- BTNL2 (butyrophilin like 2)
- C6orf62 (chromosome 6 open reading frame 62)
- SYK (spleen associated tyrosine kinase)
- CDHR1 (cadherin related family member 1)
- ESR1 (estrogen receptor 1)
- ADH5 (alcohol dehydrogenase 5 (class III), chi polypeptide)
- PHGDH (phosphoglycerate dehydrogenase)
- DTNA (dystrobrevin alpha)
- AURKA (aurora kinase A)
- ISG20L2 (interferon stimulated exonuclease gene 20 like 2)
- P4HA2 (prolyl 4-hydroxylase subunit alpha 2)
- TCERG1 (transcription elongation regulator 1)
- SMNDC1 (survival motor neuron domain containing 1)
- TAF4 (TATA-box binding protein associated factor 4)
- AKR1C3 (aldo-keto reductase family 1 member C3)
- CFH (complement factor H)
- ERLIN1 (ER lipid raft associated 1)
- E2F4 (E2F transcription factor 4)
- ITGB5 (integrin subunit beta 5)
- NOL3 (nucleolar protein 3)
- GAPDH (glyceraldehyde-3-phosphate dehydrogenase)
- HSPG2 (heparan sulfate proteoglycan 2)
- PTMA (prothymosin alpha)
- MELK (maternal embryonic leucine zipper kinase)
- HOMER2 (homer scaffold protein 2)
- ELAC2 (elaC ribonuclease Z 2)
- CTBP2 (C-terminal binding protein 2)
- LSM14A (LSM14A mRNA processing body assembly factor)
- C2orf42 (chromosome 2 open reading frame 42)
- KIF5C (kinesin family member 5C)
- CTF1 (cardiotrophin 1)
- GLO1 (glyoxalase I)
- AP2S1 (adaptor related protein complex 2 subunit sigma 1)
- CCDC144A (coiled-coil domain containing 144A)
- ITGA10 (integrin subunit alpha 10)
- DDX18 (DEAD-box helicase 18)
- SOX11 (SRY-box transcription factor 11)
- APAF1 (apoptotic peptidase activating factor 1)
- UBE2C (ubiquitin conjugating enzyme E2 C)
- ARID4B (AT-rich interaction domain 4B)
- MAIP1 (matrix AAA peptidase interacting protein 1)
- CCND1 (cyclin D1)
- PPAN (peter pan homolog)
- MNAT1 (MNAT1 component of CDK activating kinase)
- MARS1 (methionyl-tRNA synthetase 1)
- HCRT (hypocretin neuropeptide precursor)
- ZNF586 (zinc finger protein 586)
- UGDH (UDP-glucose 6-dehydrogenase)
- RASGRF1 (Ras protein specific guanine nucleotide releasing factor 1)
- CCR9 (C-C motif chemokine receptor 9)

Down-regulated or lower (76):
ACSBG1, ADCY3, ADRB3, AGK, AKTIP, ALDH3B1, ALOX5AP, ANAPC5, ANK2, APMAP, AQP1, ARHGEF18, ASAP3, ASCL1, ATP2C1, BBS7, BCAT1, BHLHE40, BTF3, CARMIL1, CCDC33, CCDC40, CCL22, CCL5, CD24,
CD3E, CDC14B, CDK14, CDKN2D, CHIC2, CLDN7, CNOT4, COPB2, COPS7B, COPS8, CPNE6, CTH, CUL9, CYLD, DAXX, DENND3, DNAJC2, DOCK5, DYRK1B, EBP, EGFR, EHMT1, EIF4ENIF1, ERG28, ETV5,
EYA2, FPGS, GHRHR, HLA-DMA, HROB, KAZN, LINC01565, LSR, MTCL1, NAV2, NRTN, NTRK2, PCM1, POP4, PSMB10, PTPRK, PUM2, RAC2, STAT5B, SUB1, TP53BP1, TRIO, USP22, ZMYM2, ZNF783,
ZNHIT6

Set: CPC014 A375 6H-r2146-10.0
